# Activity-Dependent Mammalian Olfactory Epithelium GSE89460 1

Organism: Mus musculus
Source: Enrichr library RNAseq Automatic GEO Signatures Mouse
Set type: genes differentially expressed between conditions of a GEO RNA-seq study

Up-regulated or higher (250):
Vmn2r65, Art1, 3110018I06Rik, Or51i2, Or2c1, Gm44259, Dok4, Ppp1r14c, Lpcat2b, Trarg1, Gcnt7, Septin3, Abo, Or10p22, Prrt3, Rnf122, Rps10-ps2, Pde4d, Inmt, Gm7729, Tex52, Atp8b3, Capn8, C130074G19Rik, Moxd2,
Efna3, Efna5, Or6c205, Id4, Serpina1a, Iqce, Cyp2j12, 1700010B08Rik, Or1e27, Or4k2, Necab3, Mmp8, Ccdc92b, Gadl1, Trpm1, Or1r1, Ppp3r1, Cep250, Neu2, Hc, Cdh22, Kirrel3, Srarp, Gm10479, Lrguk,
Ppp3ca, Adam15, Fn3k, Slc23a3, Gm10335, Rassf7, Gm4199, Gpr20, Gp5, Gm18830, Spef2, Crocc, Ephx4, Prxl2b, Togaram2, Acsl6, Gm13745, Or2ag16, Srcin1, Or12m1-ps1, Tpo, Gm7389, F8, Drc7, Or52i2,
Alms1-ps1, Adgrb2, Pde7b, Cyp4f18, Gm12704, Or4f17, Arhgap42, Fam221a, Klra2, Or5p69, Gm10155, Mamstr, Gm8055, Hrk, Xylt2, Gm13935, Pygl, Cfap90, Fanca, Ccdc33, Iglv1, Zpld2, Usp20, Stox1, Mcm9,
H2ac10, Wfdc6a, Bace1, Gm10046, Gm5709, Rfx4, Atp2c2, Gm10171, Etv3, Dcdc2a, Gm10481, Fam78a, Spata33, Gm10075, Tmem200c, Ikzf4, Cd3g, Or6c200-ps1, Calb2, Tenm1, Oas3, Unc5cl, Epb41l4b, Sytl1, Ttyh2,
P2rx4, Ankdd1a, Or4f58, Cnppd1, Mmp16, Gm26920, Abcg3, Or4f14d, Gldc, Gm11992, Gm20695, Tpsb2, Phyhip, Rnf152, Or10al6, Macrod1, Ankrd13b, Gm13882, Or4a27, P2ry10, Pard6b, Cdh15, Ccr7, Entpd2, Gapt,
Gramd1c, Dnai2, Frem2, Lrwd1, Gm19085, Atp8b5, Hnf1a, Or6p1, Spsb1, Sertm2, Ano2, Gm8197, Art5, Cacna1b, Or6c212, Acp2, Lrrn2, Alox5, Gm5898, Emilin2, Gbgt1, Nlrp14, Gm2606, Or5aq1b, Usp21,
Tex35, Snx11, Hmgb1-ps2, Magea2, Scart1, Anks6, Or5bb12, Jph3, Gm38317, Scgn, Or2p2, Sbpl, Or2a25, Slc1a7, Gm15128, Cfap58, GM43738, Rpl10-ps6, Prss33, Or52z1, Gm13370, Or6c8b, Krt27, Gm16204, Edn2,
Ppp2r2b, Zfp846, Or5w20, Gkn3, Or1aa2, Zmynd10, Slc22a7, Kif9, Rims3, Or4c120, Unc45a, Itpka, Zfp286, Gm14567, Cep164, Or10ak12, Skor1, Gm10240, Crip3, Hmgn2-ps1, Rassf4, Or2y1, Ccdc126, Sult1d1, Ubd,
Avpr2, Pilrb1, Manea, Plaat1, Sh3glb2, Gm14822, Kcnk10, H2-T13, Mei1, Pde4a, Cdip1, Pyurf, Ptp4a3, Gm6254, Tekt3, 1700012B09Rik, Wee2, Odad3, Ifitm6, Pkd1l1, Krt72, Cnga4, Gm13461, Col7a1, Ky

Down-regulated or lower (250):
5430402E10Rik A4gnt Adamts16 Adcy8 Adcyap1r1 Adgrb1 Akap3 Ankrd33b Anks1b Aox4 Apba1 Apol10a Apol7e Atp2b3 Atp6-ps B3galt5 Barx2 Bcl6 Bglap3 Bricd5 Ca6 Cacna1i Cacng2 Cacng8 Calml3
Cbln2 Ccl11 Cdh20 Chgb Chrm1 Cited4 Cldn1 Cntnap4 Cplx1 Crisp1 Crisp3 Csprs Csrnp1 Cyp26b1 Dgkg Dgkk Dlg2 Dlx1 Dlx2 Dusp1 Dynap E030018B13Rik Edn3 Epha5 Epha7
Erbb4 Etv5 Foxd1 Foxq1 Frmd7 Fxyd2 Gad1 Galnt15 Garem2 Gcnt4 Gcsam Gem Gjb6 Gm10132 GM10203 GM10721 Gm13283 Gm13539 Gm14419 Gm14743 Gm14744 Gm14750 Gm14760 Gm19127 Gm20521
GM20721 Gm3055 Gm38392 Gm4294 Gm4398 Gm5069 Gm5239 Gm5864 Gm6563 Gm6569 Gm6619 Gm6750 Gm7816 Gm8226 Gm8267 Gm8279 Got1l1 Gria1 Grid2ip Grm1 Grm2 Grm8 H2-M10.3 Hectd2 Hepacam
Hopx Igfbpl1 Inpp5f Iqsec3 Irx2 Itih2 Itih6 Itpkb Jph4 Kansl2-ps Kcnf1 Kcng1 Kcnmb3 Kcnn2 Kcnn4 Kcns1 Kirrel2 Klk1 Klk14 Krt36 Krt90 Lcn11 Lcn3 Lcn4 Lmod2
Lratd1 Lrp1b Lrrc3b Ltf Madcam1 Maff Mc5r Medag Mlc1 Ms4a15 Msc Muc15 Mup4 Mup5 Myo1d Myoz1 Ndfip1 Nfatc2 Nphs1 Nppa Nppc Nrn1l Nrsn1 Ntf3 Ntsr1
Nxph1 Obp1a Obp1b Obp2a Obp2b Olfr1060-ps1 Or1e1b Or4g16 Or5d37 Or5g29 Or6c63-ps1 Or7g35 Or9g10 Osr1 P4ha3 Pak6 Pax7 Pcdh10 Pcp4l1 Pcsk2 Pfkp Pgk1-rs7 Pglyrp1 Pirt Plcxd1
Plcxd3 Plpp4 Plppr5 Polg2 Pou3f4 Ppef1 Pramel13 Ptchd1 Ptprn Ptprn2 Rab37 Rasgrp4 Ren1 Rgs20 Rgs7 Rgs7bp Cck Rit2 Rnf186 Rpl17-ps9 Rspo4 S100a2 S100a3 S100a5 S100b
Scgb1b27 Scgb2b27 Scn4b Scrt2 Sectm1b Sema3e Sema7a Serinc2 Serpind1 Shisa9 Slc16a14 Slc17a6 Slc22a3 Slc22a6 Slc22a8 Slc32a1 Slc38a3 Slc60a1 Slc6a1 Slc6a11 Slc6a12 Slc6a13 Slc6a17 Slc6a20a Slc7a14
Slc8a1 Slco1c1 Slfn10 Snca Sp9 Sult1c1 Sult2a8 Syn2 Syngr1 Synpr Syt4 Th Tmem163 Tmtc1 Trdn Trh Trim45 Trpv3 Ubl4b Ugt1a1 Vtn Wnt7a Zic1 Zic2 Zic5

Study: GSE89460
